# CPC015 A549 24H-iopanoic acid-10.0

Organism: Homo sapiens
Source: Enrichr library LINCS L1000 Chem Pert
Set type: genes differentially expressed after treatment with a drug or compound
Resource: https://clue.io/

Up-regulated or higher (83):
- ACAA2 (acetyl-CoA acyltransferase 2)
- ADH5 (alcohol dehydrogenase 5 (class III), chi polypeptide)
- ADRA2A (adrenoceptor alpha 2A)
- ADRA2B (adrenoceptor alpha 2B)
- AGRN (agrin)
- ANP32A (acidic nuclear phosphoprotein 32 family member A)
- APBA1 (amyloid beta precursor protein binding family A member 1)
- APOBEC3A (apolipoprotein B mRNA editing enzyme catalytic subunit 3A)
- APOE (apolipoprotein E)
- ARFIP1 (ARF interacting protein 1)
- ARID5B (AT-rich interaction domain 5B)
- ASB4 (ankyrin repeat and SOCS box containing 4)
- ATF5 (activating transcription factor 5)
- ATOSB (atos homolog B)
- ATP13A1 (ATPase 13A1)
- ATP2B1 (ATPase plasma membrane Ca2+ transporting 1)
- ATP5PF (ATP synthase peripheral stalk subunit F6)
- ATP6V0E1 (ATPase H+ transporting V0 subunit e1)
- ATXN10 (ataxin 10)
- ATXN3 (ataxin 3)
- AURKA (aurora kinase A)
- B4GALT7 (beta-1,4-galactosyltransferase 7)
- BCL6 (BCL6 transcription repressor)
- BMAL1 (basic helix-loop-helix ARNT like 1)
- BTBD2 (BTB domain containing 2)
- BTF3P11 (basic transcription factor 3 pseudogene 11)
- C11orf71 (chromosome 11 open reading frame 71)
- C1orf35 (chromosome 1 open reading frame 35)
- CBLL1 (Cbl proto-oncogene like 1)
- CCDC144A (coiled-coil domain containing 144A)
- CD40 (CD40 molecule)
- CGREF1 (cell growth regulator with EF-hand domain 1)
- CLDN15 (claudin 15)
- CRISP1 (cysteine rich secretory protein 1)
- CUL5 (cullin 5)
- CYP1A2 (cytochrome P450 family 1 subfamily A member 2)
- CYP51A1 (cytochrome P450 family 51 subfamily A member 1)
- CYTH1 (cytohesin 1)
- DCAF11 (DDB1 and CUL4 associated factor 11)
- DDX31 (DEAD-box helicase 31)
- DHDDS (dehydrodolichyl diphosphate synthase subunit)
- DNASE2 (deoxyribonuclease 2, lysosomal)
- DPT (dermatopontin)
- DRD1 (dopamine receptor D1)
- DSN1 (DSN1 component of MIS12 kinetochore complex)
- DYNC1LI2 (dynein cytoplasmic 1 light intermediate chain 2)
- DYNLL1 (dynein light chain LC8-type 1)
- EHD2 (EH domain containing 2)
- EPS15 (epidermal growth factor receptor pathway substrate 15)
- FRZB (frizzled related protein)
- GAPDH (glyceraldehyde-3-phosphate dehydrogenase)
- GTF2H2B (general transcription factor IIH subunit 2B (pseudogene))
- HNRNPL (heterogeneous nuclear ribonucleoprotein L)
- IFT81 (intraflagellar transport 81)
- IL16 (interleukin 16)
- IL21R (interleukin 21 receptor)
- KIF17 (kinesin family member 17)
- KRT4 (keratin 4)
- LDB1 (LIM domain binding 1)
- LEPR (leptin receptor)
- LGI1 (leucine rich glioma inactivated 1)
- LMO4 (LIM domain only 4)
- LOC100508797
- MTF2 (metal response element binding transcription factor 2)
- MTMR1 (myotubularin related protein 1)
- NOL3 (nucleolar protein 3)
- NR0B2 (nuclear receptor subfamily 0 group B member 2)
- NSUN5P1 (NSUN5 pseudogene 1)
- PARM1 (prostate androgen-regulated mucin-like protein 1)
- PATJ (PATJ crumbs cell polarity complex component)
- PPP1R17 (protein phosphatase 1 regulatory subunit 17)
- PRCP (prolylcarboxypeptidase)
- PRX (periaxin)
- PTH (parathyroid hormone)
- PYGO1 (pygopus family PHD finger 1)
- RASGRF1 (Ras protein specific guanine nucleotide releasing factor 1)
- RRN3 (RNA polymerase I transcription factor RRN3)
- SHTN1 (shootin 1)
- SORBS3 (sorbin and SH3 domain containing 3)
- TIPARP (TCDD inducible poly(ADP-ribose) polymerase)
- TRIM13 (tripartite motif containing 13)
- USP14 (ubiquitin specific peptidase 14)
- ZNF451 (zinc finger protein 451)

Down-regulated or lower (122):
- H2AC8 (H2A clustered histone 8)
- CD55 (CD55 molecule (Cromer blood group))
- EIF4EBP1 (eukaryotic translation initiation factor 4E binding protein 1)
- CAMK2G (calcium/calmodulin dependent protein kinase II gamma)
- EPHB1 (EPH receptor B1)
- SH3BP5 (SH3 domain binding protein 5)
- CCL5 (C-C motif chemokine ligand 5)
- HHLA1 (HHLA1 neighbor of OC90)
- CHPF2 (chondroitin polymerizing factor 2)
- AMACR (alpha-methylacyl-CoA racemase)
- ACRV1 (acrosomal vesicle protein 1)
- CNGB3 (cyclic nucleotide gated channel subunit beta 3)
- ADGRE3 (adhesion G protein-coupled receptor E3)
- ATP6V0C (ATPase H+ transporting V0 subunit c)
- ZNHIT1 (zinc finger HIT-type containing 1)
- NGRN (neugrin, neurite outgrowth associated)
- GTF2E2 (general transcription factor IIE subunit 2)
- MAPKAPK5 (MAPK activated protein kinase 5)
- SNCA (synuclein alpha)
- SRC (SRC proto-oncogene, non-receptor tyrosine kinase)
- ASPHD1 (aspartate beta-hydroxylase domain containing 1)
- CNOT7 (CCR4-NOT transcription complex subunit 7)
- CALY (calcyon neuron specific vesicular protein)
- SNHG20 (small nucleolar RNA host gene 20)
- CD40 (CD40 molecule)
- LSR (lipolysis stimulated lipoprotein receptor)
- MLF1 (myeloid leukemia factor 1)
- ACOT13 (acyl-CoA thioesterase 13)
- PMAIP1 (phorbol-12-myristate-13-acetate-induced protein 1)
- SLC4A5 (solute carrier family 4 member 5)
- ZRSR2 (zinc finger CCCH-type, RNA binding motif and serine/arginine rich 2)
- EIF4E2 (eukaryotic translation initiation factor 4E family member 2)
- C6orf62 (chromosome 6 open reading frame 62)
- OXCT1 (3-oxoacid CoA-transferase 1)
- ZP2 (zona pellucida glycoprotein 2)
- BOP1 (BOP1 ribosomal biogenesis factor)
- KPLCE (KPRP N-terminal and LCE C-terminal like protein)
- DEPDC5 (DEP domain containing 5, GATOR1 subcomplex subunit)
- GFI1B (growth factor independent 1B transcriptional repressor)
- ABCA5 (ATP binding cassette subfamily A member 5)
- FMO5 (flavin containing dimethylaniline monoxygenase 5)
- PSME2 (proteasome activator subunit 2)
- ALX3 (ALX homeobox 3)
- MELK (maternal embryonic leucine zipper kinase)
- EED (embryonic ectoderm development)
- CYP2D6 (cytochrome P450 family 2 subfamily D member 6 (gene/pseudogene))
- TIMM17B (translocase of inner mitochondrial membrane 17B)
- CIB2 (calcium and integrin binding family member 2)
- HDC (histidine decarboxylase)
- CARMIL1 (capping protein regulator and myosin 1 linker 1)
- CYP2J2 (cytochrome P450 family 2 subfamily J member 2)
- ZPBP (zona pellucida binding protein)
- CD8B (CD8 subunit beta)
- DIAPH1 (diaphanous related formin 1)
- ALOX12 (arachidonate 12-lipoxygenase, 12S type)
- FGF18 (fibroblast growth factor 18)
- ADGRB3 (adhesion G protein-coupled receptor B3)
- ATP6V1C1 (ATPase H+ transporting V1 subunit C1)
- BCL6 (BCL6 transcription repressor)
- PAFAH1B3 (platelet activating factor acetylhydrolase 1b catalytic subunit 3)
- GAPDH (glyceraldehyde-3-phosphate dehydrogenase)
- S100A13 (S100 calcium binding protein A13)
- NR2E3 (nuclear receptor subfamily 2 group E member 3)
- JMJD6 (jumonji domain containing 6, arginine demethylase and lysine hydroxylase)
- FOLH1 (folate hydrolase 1)
- ARL3 (ARF like GTPase 3)
- IKBKE (inhibitor of nuclear factor kappa B kinase subunit epsilon)
- CD7 (CD7 molecule)
- CYP1A1 (cytochrome P450 family 1 subfamily A member 1)
- EHMT1 (euchromatic histone lysine methyltransferase 1)
- LAGE3 (L antigen family member 3)
- GRM1 (glutamate metabotropic receptor 1)
- FERMT2 (FERM domain containing kindlin 2)
- ADAM22 (ADAM metallopeptidase domain 22)
- PRPF18 (pre-mRNA processing factor 18)
- BHLHE40 (basic helix-loop-helix family member e40)
- ARMC8 (armadillo repeat containing 8)
- APOOL (apolipoprotein O like)
- ZNF93 (zinc finger protein 93)
- CAPZB (capping actin protein of muscle Z-line subunit beta)
- ATP6V1D (ATPase H+ transporting V1 subunit D)
- XPNPEP2 (X-prolyl aminopeptidase 2)
- KIFBP (kinesin family binding protein)
- TGFBR2 (transforming growth factor beta receptor 2)
- CPNE6 (copine 6)
- CDHR1 (cadherin related family member 1)
- XBP1 (X-box binding protein 1)
- CDKN2D (cyclin dependent kinase inhibitor 2D)
- INPP1 (inositol polyphosphate-1-phosphatase)
- HROB (homologous recombination factor with OB-fold)
- BCAR3 (BCAR3 adaptor protein, NSP family member)
- ADAM10 (ADAM metallopeptidase domain 10)
- ZC2HC1C (zinc finger C2HC-type containing 1C)
- PROS1 (protein S)
- POLR1HASP (POLR1H antisense, pseudogene)
- DAXX (death domain associated protein)
- FGFR2 (fibroblast growth factor receptor 2)
- GYS1 (glycogen synthase 1)
- CIAO3 (cytosolic iron-sulfur assembly component 3)
- DEGS1 (delta 4-desaturase, sphingolipid 1)
- JPT2 (Jupiter microtubule associated homolog 2)
- ALDOB (aldolase, fructose-bisphosphate B)
- ERLIN1 (ER lipid raft associated 1)
- AKT1 (AKT serine/threonine kinase 1)
- NPC1 (NPC intracellular cholesterol transporter 1)
- ZNRF4 (zinc and ring finger 4)
- ARHGDIB (Rho GDP dissociation inhibitor beta)
- ACTR5 (actin related protein 5)
- ZNF839 (zinc finger protein 839)
- MYL9 (myosin light chain 9)
- AASS (aminoadipate-semialdehyde synthase)
- DUSP3 (dual specificity phosphatase 3)
- PVR (PVR cell adhesion molecule)
- IKBKB (inhibitor of nuclear factor kappa B kinase subunit beta)
- CUL4B (cullin 4B)
- GOLGA2 (golgin A2)
- MVB12B (multivesicular body subunit 12B)
- ABCA6 (ATP binding cassette subfamily A member 6)
- HGFAC (HGF activator)
- IPO9 (importin 9)
- ZNF84 (zinc finger protein 84)
- GNAS (GNAS complex locus)
